Organism: Homo sapiens
Source: Harmonizome dataset LINCS L1000 CMAP Signatures of Differentially Expressed Genes for Small Molecules
Set type: small molecule perturbation
Association: gene-small molecule associations by differential expression of gene following small molecule perturbation
Measurement: gene expression by L1000 assay

Increased expression (108):
HOXA5, HLA-DRA, DUSP14, AKAP9, ABAT, HOXC6, COL4A1, KRT17, EFNA1, FXR1, CAMLG, COPA, SFRP1, NFIL3, DNAJC12, P4HA2, PDCD4, PDZK1, SRSF5, CCNB1IP1, TXNIP, GABARAPL1, SPP1, HBP1, GADD45B,
CCNG1, SLC11A2, MFAP5, MSMB, 1060P11.3, SPTAN1, KLHL24, NR3C1, CAT, TMT1A, CARMIL1, KRT6A, BMP7, KRT14, YPEL5, COBL, MAN2A1, JADE2, EGFR, PRUNE1, CRABP1, RPL31, HMGCR, SEC31A, GOLGB1,
SH3BP5, MYH10, IGBP1, C1orf54, TBC1D4, PTPRN2, CXCL13, KRT5, MAP7, CLDN8, ERGIC3, EPCAM, NDRG1, BEX1, NKX2-1, UBXN7, SULT1A1, CES1, TP53, N4BP2L2, GSTA1, KIZ, USP9X, NEDD4L, ST13,
RGS10, TIMP3, STAT6, DYRK3, TCN1, FZD7, KRT19, MAGED2, KRT6B, HSPH1, SERPINA3, ZNF165, LETMD1, ADH1C, EIF4B, VWA8, TAC1, HSPA1A, TUSC3, HMOX1, DSP, SNHG32, KRT15, AZGP1, CCL5,
SPAG6, CGA, COL2A1, TFF1, FOXO4, LITAF, IRX5, ELF1

Decreased expression (119):
- KLF4 (KLF transcription factor 4)
- ASRGL1 (asparaginase and isoaspartyl peptidase 1)
- MALL (mal, T cell differentiation protein like)
- HBB (hemoglobin subunit beta)
- DUSP4 (dual specificity phosphatase 4)
- ENO1 (enolase 1)
- MCM10 (minichromosome maintenance 10 replication initiation factor)
- RRM2 (ribonucleotide reductase regulatory subunit M2)
- CRIP2 (cysteine rich protein 2)
- RPIA (ribose 5-phosphate isomerase A)
- ST3GAL5 (ST3 beta-galactoside alpha-2,3-sialyltransferase 5)
- IER3 (immediate early response 3)
- TGFBI (transforming growth factor beta induced)
- POLD4 (DNA polymerase delta 4, accessory subunit)
- SPRY2 (sprouty RTK signaling antagonist 2)
- AKAP12 (A-kinase anchoring protein 12)
- METRN (meteorin, glial cell differentiation regulator)
- ASNS (asparagine synthetase (glutamine-hydrolyzing))
- FOXG1 (forkhead box G1)
- FOSL1 (FOS like 1, AP-1 transcription factor subunit)
- FEN1 (flap structure-specific endonuclease 1)
- H1-0 (H1.0 linker histone)
- RFC4 (replication factor C subunit 4)
- GPD1L (glycerol-3-phosphate dehydrogenase 1 like)
- PFKFB3 (6-phosphofructo-2-kinase/fructose-2,6-biphosphatase 3)
- DHFR (dihydrofolate reductase)
- PTGS2 (prostaglandin-endoperoxide synthase 2)
- MCM4 (minichromosome maintenance complex component 4)
- FHL1 (four and a half LIM domains 1)
- TRIB2 (tribbles pseudokinase 2)
- BHLHE40 (basic helix-loop-helix family member e40)
- ID1 (inhibitor of DNA binding 1)
- MGLL (monoglyceride lipase)
- YWHAH (tyrosine 3-monooxygenase/tryptophan 5-monooxygenase activation protein eta)
- NT5E (5'-nucleotidase ecto)
- ZWINT (ZW10 interacting kinetochore protein)
- LOC100505650
- CCL2 (C-C motif chemokine ligand 2)
- IGFBP5 (insulin like growth factor binding protein 5)
- PRSS3 (serine protease 3)
- PTGS1 (prostaglandin-endoperoxide synthase 1)
- CRIP1 (cysteine rich protein 1)
- PPP1R14B (protein phosphatase 1 regulatory inhibitor subunit 14B)
- PHLDA2 (pleckstrin homology like domain family A member 2)
- STEAP1 (STEAP family member 1)
- STX1A (syntaxin 1A)
- TIPIN (TIMELESS interacting protein)
- SPRED2 (sprouty related EVH1 domain containing 2)
- CCNE2 (cyclin E2)
- PDGFRA (platelet derived growth factor receptor alpha)
- ETV5 (ETS variant transcription factor 5)
- ID3 (inhibitor of DNA binding 3)
- SLC20A1 (solute carrier family 20 member 1)
- ITGB1BP1 (integrin subunit beta 1 binding protein 1)
- BAMBI (BMP and activin membrane bound inhibitor)
- DKK1 (dickkopf Wnt signaling pathway inhibitor 1)
- TMX4 (thioredoxin related transmembrane protein 4)
- EREG (epiregulin)
- NACC2 (NACC family member 2)
- PCNA (proliferating cell nuclear antigen)
- PLCB3 (phospholipase C beta 3)
- ARL4C (ARF like GTPase 4C)
- PDE4B (phosphodiesterase 4B)
- AMIGO2 (adhesion molecule with Ig like domain 2)
- BRCA1 (BRCA1 DNA repair associated)
- TFRC (transferrin receptor)
- TUBA4A (tubulin alpha 4a)
- KYNU (kynureninase)
- WSB2 (WD repeat and SOCS box containing 2)
- PHLDA1 (pleckstrin homology like domain family A member 1)
- TACC1 (transforming acidic coiled-coil containing protein 1)
- CDC45 (cell division cycle 45)
- PRPF4 (pre-mRNA splicing tri-snRNP complex factor PRPF4)
- CP (ceruloplasmin)
- SPRY4 (sprouty RTK signaling antagonist 4)
- UBE2E3 (ubiquitin conjugating enzyme E2 E3)
- MYBL2 (MYB proto-oncogene like 2)
- POLE2 (DNA polymerase epsilon 2, accessory subunit)
- TUBG1 (tubulin gamma 1)
- GINS2 (GINS complex subunit 2)
- SERPINE1 (serpin family E member 1)
- CCDC85B (coiled-coil domain containing 85B)
- CTSZ (cathepsin Z)
- PRKCA (protein kinase C alpha)
- PLCB1 (phospholipase C beta 1)
- H1-2 (H1.2 linker histone, cluster member)
- CKLF (chemokine like factor)
- MX1 (MX dynamin like GTPase 1)
- MMD (monocyte to macrophage differentiation associated)
- CNN3 (calponin 3)
- PTPN12 (protein tyrosine phosphatase non-receptor type 12)
- ALOX5 (arachidonate 5-lipoxygenase)
- TMEM223 (transmembrane protein 223)
- EPHA2 (EPH receptor A2)
- IFI44L (interferon induced protein 44 like)
- RANBP1 (RAN binding protein 1)
- MCM5 (minichromosome maintenance complex component 5)
- TYMS (thymidylate synthetase)
- AMDHD2 (amidohydrolase domain containing 2)
- FEZ2 (fasciculation and elongation protein zeta 2)
- TIMM8B (translocase of inner mitochondrial membrane 8 homolog B)
- NRP1 (neuropilin 1)
- CENPU (centromere protein U)
- ATP2A2 (ATPase sarcoplasmic/endoplasmic reticulum Ca2+ transporting 2)
- NPY (neuropeptide Y)
- DUSP6 (dual specificity phosphatase 6)
- DTL (denticleless E3 ubiquitin protein ligase adapter)
- ISG15 (ISG15 ubiquitin like modifier)
- SOX9 (SRY-box transcription factor 9)
- TFPI (tissue factor pathway inhibitor)
- NOP56 (NOP56 ribonucleoprotein)
- EMP1 (epithelial membrane protein 1)
- LGALS3 (galectin 3)
- ETV1 (ETS variant transcription factor 1)
- CD44 (CD44 molecule (IN blood group))
- CD47 (CD47 molecule)
- FABP7 (fatty acid binding protein 7)
- BCAT1 (branched chain amino acid transaminase 1)
- EPHB2 (EPH receptor B2)

Gene set: BRD-K65182930_NVP-AUY922_A549_24_h_0.04_um
